Organism: Homo sapiens
Source: PTMsigDB
Category: sites that change under a treatment, curated by PhosphoSitePlus

Proteins with sites that go up (6):
- LCP2 (lymphocyte cytosolic protein 2): Y113 up; Y128 up; PMID 12817019, 23901140
- CXCR4 (C-X-C motif chemokine receptor 4): S339 up; S325 up; S324 up; S330 up; PMID 16357147, 19687226, 20048153, 19116316, 21172654
- AKT1 (AKT serine/threonine kinase 1): S473 up; T308 up; PMID 16940331, 17239630, 16574378
- MAPK3 (mitogen-activated protein kinase 3): T202 up; Y204 up; PMID 17056593, 14645233, 17537990, 16919488, 17239630, 19276087 and 1 more
- MAPK1 (mitogen-activated protein kinase 1): T185 up; Y187 up; PMID 17056593, 14645233, 17537990, 16919488, 17239630, 19276087 and 1 more
- PTK2B (protein tyrosine kinase 2 beta): Y402 up; Y580 up; Y881 up; PMID 14712221, 15070849, 14645233

Signature: CXCL12
